Silenced gene: ZNF740
Species: Homo sapiens
Database: CM4AI KOLF21J CRISPRi Gene Perturbation Atlas, Harmonizome

Up-regulated genes (215):
CEP295NL FCMR NACA2 S100A4 NBPF3 NR2F1 ACTG2 BTBD16 PATE2 ELOVL3 GATA6 FGD2 GAD1 CCDC9B CYP4B1 OXER1 ZPBP TBX1 ASMTL OR51L1 C2orf66 MUC22 GRM3 TRIM31 TWF2
KCNA5 KIAA1755 TMLHE FAM90A26 BLVRA SULT1E1 TESPA1 ANXA8 ASDURF CARMIL3 ALLC C9 IL21R SEPTIN12 KLHL41 SERINC4 MRAP CDHR5 CLDN16 AJM1 PSG3 C3orf80 MAGEA11 TYR SHCBP1
AMIGO3 RD3 PLA2G2C MT1M TRIM10 TNFRSF9 AKAP3 TMEM107 ALX4 RB1CC1 MYH15 CCL5 MLC1 SOFU1 TRAT1 TAS2R43 LRPAP1 FPR1 CHRFAM7A VTN ZNF883 SHISA8 POU3F2 SMLR1 BTG4
CLEC18A SYT5 MKRN3 AQP7 OPRL1 OPN5 INKA2 OR3A3 PKD2L1 PF4V1 ACY3 CWH43 OR2AG1 PRDM6 RCVRN LGALS2 PODXL2 TP73 ZNF534 GPRC5D GPAT2 MAGEB1 CAMKK1 MYOC ARL13A
LBX2 DBH SLC7A5 THNSL2 RGL4 CA7 SLC12A3 NFE2 GPR151 TAFA3 NPAP1 SLC35F2 WFDC8 ZNF552 DHH MBD3L3 LILRB1 GPBAR1 CXCR6 WFDC9 FCRL2 SLX1A C2orf78 TREX2 PPP1R3C
HTRA4 S100A1 CATSPER1 SEMA3G C14orf93 LMNTD1 NPIPB8 POU4F1 MOGAT3 CSNK2A2IP CYP3A4 ADRA1B OSR2 COL28A1 GCAT KIF7 STARD4 DNTT SRMS EIF2S3B EIF4G1 TMEM236 TRIOBP H1-0 FZD1
GNAQ TEKT2 FOXQ1 METTL25B WHR1 DCT CALHM1 MUC17 SPAAR PRSS3 TMPRSS6 RHAG WDR64 LAIR1 SLC22A9 RGR KCNK12 RANBP6 ADORA3 EDAR IL36B MMP16 DOK7 KLK15 NAAA
IMPG2 BUD13 FIBIN SPDYC ILK DUXA COG2 DLK1 TSHZ1 CNEP1R1 PROX2 DRC5 RAX OTUD6A ZNF567 ALPK2 LYPD5 IDH3B SLC9A3 OXGR1 APLN NRAP RAB12 SLC39A9 EXOC1L
PODN MSX1 PHF13 CERKL ERVW-1 PITX1 RNASE10 C20orf204 PSMG1 S1PR5 ANO9 CYBB NUDCD2 ELAVL4 S100P
